Gene set: Up-regulated Proteins In The Midbrain Of R6/2 Vs WT PXD008099
Species: Mus musculus
Database: Enrichr library HDSigDB Mouse 2021
Set type: gene signatures collected for Huntington's disease research
Resource: https://www.hdinhd.org/

Genes (36):
- Acy3 (aminoacylase 3)
- Anapc1 (anaphase promoting complex subunit 1)
- Asl (argininosuccinate lyase)
- AW551984 (expressed sequence AW551984)
- Birc6 (baculoviral IAP repeat-containing 6)
- Borcs6 (BLOC-1 related complex subunit 6)
- Cbx5 (chromobox 5)
- Cmpk2 (cytidine/uridine monophosphate kinase 2)
- Cp (ceruloplasmin)
- Fhl1 (four and a half LIM domains 1)
- Flnb (filamin, beta)
- Flot1 (flotillin 1)
- Gale (galactose-4-epimerase, UDP)
- Glo1 (glyoxalase 1)
- Gng11 (guanine nucleotide binding protein (G protein), gamma 11)
- Hars2 (histidyl-tRNA synthetase 2)
- Hmgn5 (high-mobility group nucleosome binding domain 5)
- Itih2 (inter-alpha trypsin inhibitor, heavy chain 2)
- Luc7l2 (LUC7-like 2 (S. cerevisiae))
- M6pr (mannose-6-phosphate receptor, cation dependent)
- Marcksl1 (MARCKS-like 1)
- Mri1 (methylthioribose-1-phosphate isomerase 1)
- Mycbp2 (MYC binding protein 2, E3 ubiquitin protein ligase)
- Pafah1b3 (platelet-activating factor acetylhydrolase, isoform 1b, subunit 3)
- Pmm2 (phosphomannomutase 2)
- Ppm1g (protein phosphatase 1G (formerly 2C), magnesium-dependent, gamma isoform)
- Ppp2r2d (protein phosphatase 2, regulatory subunit B, delta)
- Psmd4 (proteasome (prosome, macropain) 26S subunit, non-ATPase, 4)
- Psme2 (proteasome (prosome, macropain) activator subunit 2 (PA28 beta))
- Rnpep (arginyl aminopeptidase (aminopeptidase B))
- Rpl37a (ribosomal protein L37a)
- Sh3bgrl (SH3-binding domain glutamic acid-rich protein like)
- Snx1 (sorting nexin 1)
- Stat1 (signal transducer and activator of transcription 1)
- Stx12 (syntaxin 12)
- Tmx1 (thioredoxin-related transmembrane protein 1)
